Set: heroin 5462328 mouse GSE30305 sample 2615
Species: Mus musculus
Database: Enrichr library Drug Perturbations from GEO
Study: GSE30305
Set type: genes differentially expressed after treatment with a drug or compound
Resource: http://www.ncbi.nlm.nih.gov/geo/

Up-regulated or higher (393):
Serpina3n, Sult1a1, Rbp1, Lpcat1, Tgfb2, Birc3, Atp2a1, Ndufb2, Slc6a3, Zbed4, Clta, Pebp1, Selenok, Slc16a8, Gm14270, Dbp, 1700048O20Rik, Prpsap2, Hrh3, Psmd14, Eno1b, St13, Kifbp, Slc26a4, Cirbp,
mt-Atp6, Pam16, Tmem203, Calm2, Crabp1, Arl4d, Pcdhb17, Trrap, Gm4832, Scrg1, Lgals3bp, Hbb-bs, Ddah2, Actr8, Selenop, Atp5f1e, Stimate, Spata6l, Pramel27, Bst2, Ffar3, Cct5, Psmd6, Rasgef1a, Dusp14,
Gabrr2, Rps12-ps24, Nop53, Pin4, Idh3a, Chrd, Atp5me, Cdc42se2, Ano2, Cyp4f15, Ctrb1, Rhbdl2, Nts, H3f5, Ppp1r1b, Pgrmc1, Fam171a1, Ifrd1, Dlx2, Cetn2, Tmem158, Nt5c, Arf4, Nudt3, Rec8,
Tpt1, Osbpl11, Cacybp, Hmgn2, Slc6a12, Ist1, Rab34, Snai3, Rnf112, Adgrl1, Snx5, Agt, Mgp, Ube2i, Dusp7, Tzmp1, Ip6k2, Tanc1, Aspn, Fam131a, Adcy9, Hba-a1, Slc25a4, Spcs2, Gpat2,
Nsg1, Ifngr2, Prr7, Rgs16, Kcna5, Gnl2, Ntn5, S100a10, Wbp4, Idh2, Ciart, Trim35, Penk, Hsp90aa1, Ddt, Rpl22l1, Zfp322a, Ankrd13d, Cmbl, Dcn, Dgat1, Tuba1a, Rcc1l, Nolc1, Smpdl3b,
Ccdc3, Tmem176b, Zfp607a, Ndufb4, Zfp687, Vapa, Gpr83, Ifit3, Pam, Higd1a, Vps26b, Hbb-bt, Npdc1, Spc24, Pcna, Pgam1, Pim3, Mapre3, Cryzl1, Lbhd2, Kcne4, Ptgds, Fh1, Agpat3, Gm4997,
Clic6, Egr4, Slc37a4, Tspan3, Pdcd5, Eif4e, Tmed2, Serping1, Sugt1, Cartpt, Slc12a5, Txnrd1, Gabarapl2, mt-Nd4l, Ehd1, Slc35b2, Top2b, Eef1a1, Kti12, Kpna3, Per1, Rpl18a, Emc7, Cox7b, Ddit4,
Retreg2, Grk2, Alas2, Kpnb1, Tbc1d8, Mdh1, Tbl3, Wnk2, Ckmt2, Aebp1, Slc3a2, Haus1, Atp5mk, Tnnc1, Zfp811, 0610009L18Rik, Pmpcb, Sgk1, Zxda, Pramel39-ps, Pramel4, Rgs14, Dzank1, Tspyl4, Ndrg4,
Washc5, Ccl21a, Grin2c, Bhlhe40, Gm5069, Gfra1, Rer1, Hif3a, Spink8, Arpc2, Scyl1, Pdyn, Mccc1, Erdr1x, C8b, H2ac22, Amigo1, Vps4b, 4933411G06Rik, Cyp1b1, Myh14, Gh, Dyrk1a, Klf2, Arc,
Nfu1, Atp5mc2, Lrp1, Efemp2, Phyhip, Cdadc1, H2-T13, Lhfpl5, Scarf2, Ndufb10, mt-Nd5, Lrrn2, Acin1, Cops7b, Septin1, Klhl13, Ptpra, Sparc, Hbb-b2, Sparcl1, Wdr73, Ube2n, Ddx50, Tmem184c, Ube2j1,
Slc35d3, Lbp, Smg5, Enpp2, Ddb1, Frs3, Ccdc97, Laptm4b, Tubb2a, Lin7c, Slc30a4, Cfap20, Pdf, Stmn1, Ndufb5, Sarnp, Mapda, Sowaha, Nr1d1, Slc13a4, Npc2, Atp5f1a, H1f0, Lyz2, Gpr153,
Kifc3, Ptprn, Rbp4, Ndufb9, Smg9, Zfp1, Camkk1, Snorc, Wfdc2, Wfs1, Id2, Smarca5, Ramac, Tcf15, LOC100041504, Tshb, Rack1, Arhgef39, Stk40, Efnb2, Spp1, Ptpn1, Gap43, Zbtb22, Slc4a1,
Notch1, Ankrd46, Sppl3, Crhbp, Cck, Fam107a, Necab3, Gramd4, Eif3c, Otx2, Neurod2, Traf7, Chpf, Ptges3, Gkn3, Sdhd, Ifi27l2a, Ctsj, Plekha3, Pla2g7, Vhl, Inmt, Impa1, Calml4, Ccdc6,
Or8c20, Gm7609, Eid1, Ywhae, Ddx3x, Fkbp5, Snx1, Egr2, Itih2, Cpne7, Irak3, Slc30a3, Pou3f1, Mrpl52, Pom121, Map2k1, Ttr, Etnppl, Cryba2, S100b, Glul, Xrcc5, Kcne2, Dlk1, Eef1b2,
Junb, Spon1, Sprr2a1, Tomm70a, Rps3a1, Morf4l1b, Spns1, Mlc1, Pcdhb21, Rnf115, Lysmd2, Slc11a1, Nrn1l, Pcp4, Gzmn, H2bc27, Vasn, Gm2897, Kl, Sec14l2, Ddx19a, Ntrk2, Cyfip2, Nfkbia, Fbln1,
Bex1, Prkcd, Fig4, Acadsb, Wdr89, Hkdc1, Tuba3b, mt-Nd6, Ppp1r14b, Arhgap33, Ftl1, Cldn3, Mt2, Tef, Msrb1, Asprv1, Plin4, Mcub

Down-regulated or lower (207):
0710001D07Rik, 2200001K16Rik, 2900060B14Rik, 3830612M24, Grp, 9330162L04Rik, 9430047L24Rik, Abi3bp, Ablim2, Actb, Acvr1c, Adamts4, Akap6, Akap9, Alcam, Appbp2, Aqp4, Arhgef19, Atp1b1, Bach1, BC030500, Bcas1, Bfsp2, Bmal1, C030005K15Rik,
C1galt1c1, C330006P03Rik, Ca4, Cacna2d1, Calml3, Calr, Caprin1, Cav1, Ccng2, Cd3d, Cdhr1, Chat, Chic1, Chordc1, Chst2, Cldn5, Clspn, Cntn1, Cpne4, Cpsf2, Crtac1, Csnk2a1, Csnk2b, Cxcl12, D430041D05Rik,
Ddx6, Depp1, Emcn, Emp2, Erbin, Etv4, Evi2a, Fam177a, Fibcd1, Fign, Flrt1, Flt1, Fnbp1l, Foxp1, Fstl5, Gadd45a, Gal3st1, Gcc1, Gcc2, Gja1, Glt28d2, Gm19359, Gm20172, Gna12, Gng4,
Gpr17, Gpr88, Gpt2, Hcrt, Hdac2, Homer2, Hs3st1, Hs3st2, Hs3st5, Hsd11b1, Htr1d, Ido1, Ipcef1, Irf2, Isl1, Jam3, Jun, Katnal1, Kcna2, Kcnd2, Kcnq1ot1, Kctd1, Kif20b, Klk6, Krt24,
Krt9, Lag3, Lbh, Lmo2, Lrrc42, Map1a, Map1b, Mef2c, Megf9, Mlip, mt-Co2, Mtpn, Mtss2, Nckap1, Neto2, Neu2, Ninj2, Nkain1, Nmbr, Npas2, Nr4a2, Nrn1, Ntng1, Nxph2, Nxt2,
Oip5os1, Olah, Olfml2b, Omp, Or5m9b, Otx1, P2ry1, Pcdh20, Pcdhb9, Pde10a, Pde1a, Pdzrn3, Pid1, Pisd-ps1, Pisd-ps3, Plcxd3, Pls3, Pmch, Ppm1l, Prkaa2, Ptprt, Rasa1, Rbfox2, Rgs5, Rgs9,
Rian, Rn18s, Rpe65, Rprm, Rspo2, Rxfp3, S100a5, Samd5, Scn1a, Serpina9, Serpinb1a, Sipa1l2, Slc16a7, Slc17a6, Slc17a7, Slc17a8, Slc40a1, Slc5a7, Slc7a14, Slco1c1, Smim13, Sowahb, Sox18, Sp4, Spock3,
St6galnac5, St8sia3, Syt1, Tax1bp1, Tbc1d20, Tbr1, Tek, Tet1, Tfap2d, Tmem106b, Tmem125, Tmem178, Tnfsf12, Tnnt1, Treml1, Trhde, Trim59, Tspan10, Tspan2, Ugt8a, Unc5b, Vegfc, Vps41, Wasf1, Wnt2,
Xlr4a, Zbtb38, Zbtb7a, Zfp180, Zfp326, Zfp445, Zfp91
